Organism: Homo sapiens
Source: Harmonizome dataset Tahoe Therapeutics Tahoe 100M Perturbation Atlas
Set type: drug perturbation
Association: gene-drug perturbation associations by differential expression of gene following drug perturbation
Measurement: gene expression by RNA-seq

Increased expression (100):
- MT2A (metallothionein 2A)
- FTH1 (ferritin heavy chain 1)
- IGFBP3 (insulin like growth factor binding protein 3)
- SAMD4A (sterile alpha motif domain containing 4A)
- B2M (beta-2-microglobulin)
- APOL1 (apolipoprotein L1)
- APLP2 (amyloid beta precursor like protein 2)
- SERPINA1 (serpin family A member 1)
- PITPNC1 (phosphatidylinositol transfer protein cytoplasmic 1)
- VEGFA (vascular endothelial growth factor A)
- LCN2 (lipocalin 2)
- HIVEP2 (HIVEP zinc finger 2)
- ISG15 (ISG15 ubiquitin like modifier)
- TGM2 (transglutaminase 2)
- AKAP12 (A-kinase anchoring protein 12)
- MYH9 (myosin heavy chain 9)
- HSP90AB1 (heat shock protein 90 alpha family class B member 1)
- MX1 (MX dynamin like GTPase 1)
- LAMB3 (laminin subunit beta 3)
- IFI27 (interferon alpha inducible protein 27)
- CIB1 (calcium and integrin binding 1)
- PCBP2 (poly(rC) binding protein 2)
- MAP4K4 (mitogen-activated protein kinase kinase kinase kinase 4)
- FNDC3B (fibronectin type III domain containing 3B)
- CAMK1D (calcium/calmodulin dependent protein kinase ID)
- PPP1R15A (protein phosphatase 1 regulatory subunit 15A)
- SFTPA2 (surfactant protein A2)
- MCL1 (MCL1 apoptosis regulator, BCL2 family member)
- RAD51B (RAD51 paralog B)
- TMC5 (transmembrane channel like 5)
- DOCK5 (dedicator of cytokinesis 5)
- ZSWIM6 (zinc finger SWIM-type containing 6)
- HLA-A (major histocompatibility complex, class I, A)
- EFNA5 (ephrin A5)
- IFIT2 (interferon induced protein with tetratricopeptide repeats 2)
- MT1E (metallothionein 1E)
- TXNIP (thioredoxin interacting protein)
- EIF5 (eukaryotic translation initiation factor 5)
- KTN1 (kinectin 1)
- MAML2 (mastermind like transcriptional coactivator 2)
- PPARD (peroxisome proliferator activated receptor delta)
- GBE1 (1,4-alpha-glucan branching enzyme 1)
- SMAD3 (SMAD family member 3)
- TMEM51 (transmembrane protein 51)
- RPS17 (ribosomal protein S17)
- RNF213 (ring finger protein 213)
- CFB (complement factor B)
- NR3C1 (nuclear receptor subfamily 3 group C member 1)
- OPTN (optineurin)
- C3 (complement C3)
- CRIM1 (cysteine rich transmembrane BMP regulator 1)
- DSPP (dentin sialophosphoprotein)
- MACF1 (microtubule actin crosslinking factor 1)
- SPTBN1 (spectrin beta, non-erythrocytic 1)
- MYL6 (myosin light chain 6)
- BRD2 (bromodomain containing 2)
- HSP90AA1 (heat shock protein 90 alpha family class A member 1)
- RPS12 (ribosomal protein S12)
- ARRDC3 (arrestin domain containing 3)
- ZFP36L1 (ZFP36 like 1 zinc finger CCCH-type)
- EPAS1 (endothelial PAS domain protein 1)
- DTNA (dystrobrevin alpha)
- FAM107B (family with sequence similarity 107 member B)
- ZMIZ1 (zinc finger MIZ-type containing 1)
- RPS8 (ribosomal protein S8)
- NFE2L1 (NFE2 like bZIP transcription factor 1)
- RPL37A (ribosomal protein L37a)
- EIF2AK2 (eukaryotic translation initiation factor 2 alpha kinase 2)
- ZNRF1 (zinc and ring finger 1)
- EEF2 (eukaryotic translation elongation factor 2)
- CMIP (c-Maf inducing protein)
- RPS3 (ribosomal protein S3)
- SLCO4A1 (solute carrier organic anion transporter family member 4A1)
- NIPA1 (NIPA magnesium transporter 1)
- MKNK2 (MAPK interacting serine/threonine kinase 2)
- CNRIP1 (cannabinoid receptor interacting protein 1)
- MT1G (metallothionein 1G)
- BARX2 (BARX homeobox 2)
- BNIP3L (BCL2 interacting protein 3 like)
- SEPTIN9 (septin 9)
- IFI44L (interferon induced protein 44 like)
- ATP2B4 (ATPase plasma membrane Ca2+ transporting 4)
- SERPINB1 (serpin family B member 1)
- IFITM1 (interferon induced transmembrane protein 1)
- NAV2 (neuron navigator 2)
- IMMP2L (inner mitochondrial membrane peptidase subunit 2)
- KIAA1217 (KIAA1217)
- DNAJC5 (DnaJ heat shock protein family (Hsp40) member C5)
- RPL27 (ribosomal protein L27)
- NFKBIA (NFKB inhibitor alpha)
- TNIP1 (TNFAIP3 interacting protein 1)
- RPS27 (ribosomal protein S27)
- BNIP3 (BCL2 interacting protein 3)
- RPL3 (ribosomal protein L3)
- BCL9L (BCL9 like)
- GBP2 (guanylate binding protein 2)
- IFIT3 (interferon induced protein with tetratricopeptide repeats 3)
- RPS19 (ribosomal protein S19)
- HERC4 (HECT and RLD domain containing E3 ubiquitin protein ligase 4)
- EIF4B (eukaryotic translation initiation factor 4B)

Decreased expression (100):
GAPDH, MMP7, ANXA2, ACTG1, ERO1A, SPAG9, HIF1A, NPEPPS, ASPH, TSC22D2, F3, HSPA5, SEMA4B, FUT8, RTN4, LOC112694756, PGK1, ITGB1, PLAU, GNAS, TM4SF1, ARL6IP1, RAB1A, RBM39, UBC,
IER3, TMSB10, TMEM123, CD2AP, LAMC2, POTEF, PTTG1IP, DSG2, SEMA3A, EREG, SLC5A3, ATP1B1, DCBLD2, NAMPT, LDHA, KLF6, S100A6, TMEM263, SEC31A, VCL, SCD, WSB1, MARCHF6, ADAM9, INPP4B,
ITPRID2, PDLIM5, PTMA, KDM3A, FAM162A, LAMA4, MCTP1, ACTN4, TPT1, RPLP0, VIM, RAB7A, MEF2A, RLF, NDRG1, ARF1, EPS8, GFPT1, FLNB, LASP1, ABI1, CLINT1, SUCO, CLTC, HSP90B1,
ALDH1A3, UBE2D3, TUBB, SLC38A1, SLC25A36, VDAC1, UGDH, BLZF1, MON2, HDLBP, KDM5B, KRT8, TOP2A, MAP1B, YME1L1, BICC1, CXCL8, RBPJ, AP3B1, USP3, WDR45B, SQSTM1, TXNRD1, SMURF2, MUC4

Gene set: Fluvoxamine (maleate)_CFPAC-1
Fluvoxamine (maleate) perturbation in CFPAC-1 cell line (Tahoe Therapeutics)
